Organism: Mus musculus
Source: Enrichr library RNAseq Automatic GEO Signatures Mouse
Set type: genes differentially expressed between conditions of a GEO RNA-seq study

Up-regulated or higher (250):
Actg1, Adam8, Adamts4, Adamts1, Adamts9, Adm, Aen, Akap12, Alkbh1, Angptl4, Apold1, Aqp3, Arid5a, Bnc1, Atf4, Avpi1, B4galt1, B4galt5, Bach1, Bcl10, Bcl3, Bhlhe40, Birc3, Bysl, Camkk2,
Casp4, Ccdc86, Ccl12, Ccl2, Ccl7, Ccl9, Ccn1, Ccr1, Cd14, Cd44, Cdcp1, Cdh3, Cdkn1a, Cebpb, Cebpd, Cemip2, Cish, Clec4e, Clic4, Crispld2, Csf1, Csf2rb, Csf2rb2, Csrnp1, Cwh43,
Cxcl1, Cxcl16, Cxcr2, Cyp26a1, Ddx21, Dram1, Dsg3, Dusp5, Dusp6, Dusp7, E2f4, Efhd2, Egr2, Ehd1, Ehf, Eif1a, Eif4a1, Epcam, Errfi1, Ets1, Fgfbp1, Fgr, Fosl1, Fosl2, Fst,
Ftsj3, Gadd45b, Gcc1, Gch1, Gcnt2, Rgs16, Gfpt2, Gm13889, Gm15280, Gnl3, Gpr35, Grwd1, Has2, Hbegf, Heatr1, Hdc, Hivep3, Hk2, Icam1, Ier2, Ier3, Ier5, Ifitm3, Il10, Il17ra,
Il1b, Il1r1, Il1rl1, Il4ra, Ipmk, Irf9, Itga3, Itga6, Itgam, Junb, Kdm6b, Klf10, Kri1, Krt16, Lcn2, Ldlr, Lilrb4b, Lima1, Lipg, Litaf, Lrrc59, Ltb4r1, Maff, Malt1, Map2k3,
Map7d1, Mat2a, Matcap2, Mcoln2, Medag, Midn, Mmp1b, Mmp3, Mt1, Mt2, Myd88, Myo1e, Myo1g, Naa25, Ncf4, Nfkb1, Nfkb2, Nfkbia, Nfkbie, Nfkbiz, Nifk, Noc4l, Nod2, Nol10, Myc, Arc,
Nolc1, Nop2, Nop56, Nr4a3, Nup62, Odc1, Osmr, P2ry2, Pak1ip1, Pakap, Palmd, Pde12, Pde4b, Phlda1, Pik3r5, Plaur, Plek, Plekho2, Plet1, Ppp4r1, Pprc1, Ptges, Ptgir, Ptpn1, Ptx3,
Pxdc1, Ralgds, Rassf1, Rela, Relb, Rin1, Zfp36, Rnf19b, RP24-560O24.2, Rrp12, Rrp1b, Rrp9, Rrs1, S100a10, Samd4b, Samhd1, Sbno2, Sdc4, Serpine1, Sfn, Shb, Siah2, Slc10a6, Slc16a1, Gda,
Slc25a25, Slc25a48, Slc29a2, Slc66a2, Slfn4, Slfn5, Slpi, Socs3, Socs5, Sphk1, Spry4, Srm, St3gal1, Stat3, Sting1, Stk40, Stom, Stx11, Taf4b, Tbrg4, Tcim, Tgfb1, Tgm2, Thbd, Thbs1,
Timp1, Tiparp, Tjp2, Tlr2, Tnfaip2, Tnfaip3, Tnfaip6, Tnfrsf12a, Tnfrsf18, Tnfrsf1a, Tnip1, Tnip2, Trex1, Trib1, Trim16, Tuba1c, Uap1, Urah, Utp4, Vav1, Vmp1, Zc3h12a, Zc3h12c, Zfas1

Down-regulated or lower (250):
Trp53inp1, Enpp2, Tfap2b, Slc22a4, Acad8, Capns2, Mylip, Pcgf2, Mesp2, Gramd2a, Zc3h6, Agfg2, Sord, Lancl1, Cacnb3, Zfp395, Ddit4, Nipal3, Slc38a9, Camkk1, Polr3gl, P2rx2, Ccdc28a, Klhl24, Zfp521,
Bcl7a, Mccc2, Atf7ip, Cldn8, Zfp467, Gga2, Ldb1, Gigyf1, Fgfr2, Prrt2, Ephx1, Slc31a2, Tppp, Atg14, Slc2a12, Ache, Casp2, Cachd1, Nxph3, Col4a5, Ndrg4, Cbx6, Rac3, Irs1, Cdca7l,
Ssbp2, Abhd18, Pls1, H2az2, Ppcdc, Ldaf1, Kazald1, Zmym3, Ptgfr, Ttc3, Npbwr1, Gas1, Hmgb3, Dst, Hes6, Bbc3, Zfr2, Zfand1, Dact3, Zfp362, Xndc1, Ermard, Chst14, Cyp2j9, Adh7,
Aldh4a1, Apcdd1, Akr1b10, Aph1b, Ift70b, Neo1, Nedd4, Tmem184a, S100pbp, Abcc5, Ptpn14, Pgap4, Nphp3, C130074G19Rik, Tmt1a, Snx21, Axin2, Pbx2, Dzip1, Fam117a, Ago1, Dbp, Hdac11, Ankmy2, Brdt,
Fgf11, Akr1c14, Zfp316, Rab7b, Zfp101, Chek2, Pik3ip1, Art4, Fbxo32, Cdkn1b, Gpt, Plin3, Mitf, Prkcz, Paqr5, Nfix, Camsap3, Iffo1, Chst12, Arhgap24, Ssbp3, Mturn, Foxq1, Foxo4, Arrdc3,
Cirsr, Abhd14b, Rsrp1, Megf6, Sesn1, Wdr19, Fstl3, Anpep, Ptch1, Zfp282, Sostdc1, 4833420G17Rik, Paox, Cln6, Lgr4, Selenop, Gatd1, Marveld2, Slc25a27, F830045P16Rik, Tfap2e, 2510009E07Rik, Nsmaf, Trp73, Phyhip,
Acot1, Ccng2, Sertad4, Ell3, Zfp503, Mtss2, Aff3, Idh1, Tsc22d3, Fras1, Cbx7, Mxd4, Vegfd, Sult5a1, Btbd6, Bivm, Tmem175, Coxfa4l2, Nemp2, Hs3st6, Dgcr6, Efs, Thap3, Il17rb, Dguok,
Tef, H1f0, Zmynd8, Kmt5c, Frem2, Smarca2, Slc46a3, H2ac25, Slc6a2, Gli3, Lrig3, Tctn1, Nbr1, L1cam, Mycl, Arhgef19, Per3, Fgfr4, Ushbp1, Tcf19, Ccl21a, Tfdp2, Nynrin, Sh3yl1, Cyp27a1,
Eef2k, Cirbp, Efna4, Stard8, Tgfb3, Prr12, Chp2, Fancg, Pygb, Heph, Fam117b, Skida1, Vmac, Mrtfb, Xpc, Cercam, Vamp2, Hbp1, Zfp652, Entrep1, Bmf, Klc4, Bcl9, Oxtr, Pias3,
Tmem218, Map2k6, Bcl11a, Crot, Narf, Prdx2, Rnf43, Col9a2, Trpv6, Mat2b, Sack1c, Gabbr1, Stard9, Mgst2, Fzd2, Olfml1, Gucy1a1, Lysmd1, Crocc, Ago4, Cyp2s1, Cyp39a1, Chdh, Gpr34, Dixdc1

Gene set: Defense Peptide 1002 Sterile GSE100918 1
Study: GSE100918
